# CPC013 NPC 24H-imatinib-10.0

Organism: Homo sapiens
Source: Enrichr library LINCS L1000 Chem Pert
Set type: genes differentially expressed after treatment with a drug or compound
Resource: https://clue.io/

Up-regulated or higher (63):
APOBEC3A, ARHGEF10, ASGR2, ASPN, BRD3OS, CAPG, CDH3, CEP104, CEP76, CPD, CRHR2, CRTAP, DEPTOR, DNMT1, DOCK9, DUSP6, EIF4E, ENDOU, GINS3, GUF1, H2BC8, HSPA1L, HTR3A, HTR5A, IARS2,
IFNGR1, IFT81, IL22RA1, INTS9, ITGA2B, ITGB5, ITGBL1, JAK2, KIAA0509, LILRB3, LMO4, MLEC, NPAS2, NPEPL1, OR10J1, PDIA5, PHKA1, PKLR, PPP2R5B, PRX, REEP4, RPA1, RPAIN, RREB1, SERPINB13,
SFRP1, SOX11, ST8SIA3, TAF6, TCF12, TDRD3, TJP1, TM4SF1, USP15, WNT7A, WSB2, ZKSCAN5, ZNF362

Down-regulated or lower (41):
- ADCY2 (adenylate cyclase 2)
- ALDH6A1 (aldehyde dehydrogenase 6 family member A1)
- ARAP2 (ArfGAP with RhoGAP domain, ankyrin repeat and PH domain 2)
- ARHGAP26 (Rho GTPase activating protein 26)
- ASMT (acetylserotonin O-methyltransferase)
- ATP2A3 (ATPase sarcoplasmic/endoplasmic reticulum Ca2+ transporting 3)
- BAX (BCL2 associated X, apoptosis regulator)
- BEND5 (BEN domain containing 5)
- BLVRA (biliverdin reductase A)
- BMAL1 (basic helix-loop-helix ARNT like 1)
- BTC (betacellulin)
- C6orf62 (chromosome 6 open reading frame 62)
- CADM4 (cell adhesion molecule 4)
- CCR9 (C-C motif chemokine receptor 9)
- CD207 (CD207 molecule)
- CEACAM5 (CEA cell adhesion molecule 5)
- CHD3 (chromodomain helicase DNA binding protein 3)
- COCH (cochlin)
- COPS8 (COP9 signalosome subunit 8)
- DEPDC5 (DEP domain containing 5, GATOR1 subcomplex subunit)
- DSP (desmoplakin)
- DYRK1B (dual specificity tyrosine phosphorylation regulated kinase 1B)
- ELK4 (ETS transcription factor ELK4)
- ESS2 (ess-2 spliceosome associated protein)
- FAM149B1 (family with sequence similarity 149 member B1)
- FBXO38 (F-box protein 38)
- GGCX (gamma-glutamyl carboxylase)
- HMGCS1 (3-hydroxy-3-methylglutaryl-CoA synthase 1)
- INTS15 (integrator complex subunit 15)
- KHDC4 (KH domain containing 4, pre-mRNA splicing factor)
- LSR (lipolysis stimulated lipoprotein receptor)
- NTRK2 (neurotrophic receptor tyrosine kinase 2)
- PAF1 (PAF1 component of Paf1/RNA polymerase II complex)
- PNKP (polynucleotide kinase 3'-phosphatase)
- REX1BD (required for excision 1-B domain containing)
- SNX13 (sorting nexin 13)
- TSPAN6 (tetraspanin 6)
- UTP25 (UTP25 small subunit processome component)
- WIPI1 (WD repeat domain, phosphoinositide interacting 1)
- ZNF395 (zinc finger protein 395)
- ZNF586 (zinc finger protein 586)
